BRD-A17718497_-666_MCF7_24.0_h_10.0_um
Homo sapiens, Harmonizome dataset LINCS L1000 CMAP Signatures of Differentially Expressed Genes for Small Molecules

Set type: small molecule perturbation
Association: gene-small molecule associations by differential expression of gene following small molecule perturbation
Measurement: gene expression by L1000 assay

Increased expression (39):
1060P11.3, APOD, ATP1B1, BEX1, BTG1, CCN2, CD163, CTSS, DDIT4, FAM107A, FCGBP, GABRP, GAS6, GLUL, IFI27, IGKC, IGL, MAN1A1, MARCKS, MFAP2, MYC, NAMPT, OLFM4, P2RX5, PDGFD,
PLAU, PTX3, RAP1GAP, RARRES1, RNASE1, S100P, SOX9, SQSTM1, TMEM176B, TMT1A, TSC22D3, VEGFA, VGLL1, VSIG4

Decreased expression (17):
HSPB8 TIMM13 TUBB6 DEGS1 SUV39H1 DCPH1 SMS RETREG1 RBM3 ACLY TXNDC9 EVL TNC NKX3-1 SFN KIF14 BAG3
